Organism: Mus musculus
Source: Enrichr library TF-LOF Expression from GEO
Set type: genes differentially expressed after knockdown, knockout, mutation or overexpression of the named gene
Resource: http://www.ncbi.nlm.nih.gov/geo/

Up-regulated or higher (811):
1457055_AT, 1700010I14Rik, 2310058N22Rik, 2900026A02Rik, 2900046L07Rik, 2900084O13Rik, 3010001F23Rik, 4833410I11Rik, 4933431E20Rik, 5031439G07Rik, 5730403I07Rik, 5730409E04Rik, 5930433N17Rik, 9630010G10Rik, 9630023C09Rik, Abca1, Dcc, Abhd14a, Abi2, Acad9, Acbd5, Acot2, Adar, Adarb2, Aff2,
Afp, Agtpbp1, AI846148, AI956758, AK012160, Ak5, Alcam, Alg2, Angpt1, Ank2, Ank3, Ankrd11, Ankrd13b, Ankrd29, Ap3d1, Apba1, Apbb2, Hap1, Arf4, Arhgap21, Arl4a, Armcx2, Arx, As3mt, Asb4,
Atrx, AU067633, AU067808, AV340255, Avl9, AW550459, AW551984, B3gat1, B3gnt5, B4galt7, B930095G15Rik, Baalc, Bach2, Baz1b, Baz2b, BB026943, BB036443, BB038386, BB042551, BB080017, BB129764, BB130259, BB218653, BB224228, BB228907,
BB231894, BB257743, BB298720, BB306828, BB321618, BB357842, BB366156, BB380163, BB396605, BB408240, BB441213, BB456450, BB462555, BB464198, BB466029, BB467267, BB500619, BB527274, BB534411, BB538816, BB667934, BC017158, Bcl10, Bcl11a, Bcl2l11,
Bcl7c, BE200446, BE956919, BE992058, Bex2, BG068776, BG069313, BG069809, BG070990, BG073281, BG073335, Bhlhb9, BI738328, BI794701, Bicd1, Bicral, BM119756, BM124348, BM204579, BM205987, BM214132, BM215803, Bmper, Bnc2, Bnip3,
Bnip5, BQ175183, BQ177031, Brwd1, C1qa, C77370, Cacna1b, Cacna2d2, Cacng2, Cadm1, Cadps, Cadps2, Calb2, Cald1, Camk1, Camta1, Capza1, Cat, Cbfa2t3, Cbll1, Cbln4, Cbx1, Cbx5, Ccdc50, Ccng1,
Cd44, Cd83, Cdc37l1, Cdh10, Cdh2, Cdh22, Cdh4, Cdk2ap1, Cdkn1a, Cds2, Celf2, Celf4, Celf5, Cemip2, Cep120, Cetn2, Cfap20dc, Chd5, Chgb, Chl1, Chst1, Chst11, Ciao2a, Cilk1, Cisd2,
Cisd3, Clasp1, Clasp2, Clstn2, Clxn, Cnot6, Cnrip1, Cntfr, Cntn2, Col11a1, Col4a4, Copg2os2, Cotl1, Cox7c, Cox8a, Coxfa4, Cpe, Cpeb2, Cpne5, Cpsf6, Cracd, Crim1, Csdc2, Ctbp1, Ctbp2,
Ctps2, Ctsd, Ctxn2, Cuedc1, Cul9, Cux1, Cux2, Cx3cr1, Cxadr, Cxxc5, Cyb5b, Cyp26b1, Cyp4x1, D9Ertd306e, Dact1, Dclk1, Dclk2, Dcx, Ddah1, Ddc, Ddx6, Decr2, Dennd1b, Dhdh, Dipk2a,
Disp2, Dlc1, Dlk1, Dlk2, Dll1, Dlx1, Dlx2, Dnajc15, Dnajc2, Dnajc5, Dner, Dnmt1, Dph3, Dpp10, Dpysl3, Dpysl5, Dscam, Dtx4, Dubr, Dusp3, Dusp4, Dut, Dync1i1, Dynlt1a, Dzip1,
Dzip3, E430010N07Rik, Ebf1, Efnb2, Efnb3, Ehd3, Eif1ax, Eif4g3, Elavl2, Elavl3, Elavl4, Elf2, Endod1, Entrep2, Epb41, Epha5, Ephb2, Ergic2, Ermardl1, Etnk1, Etnk2, Fabp3, Fam13b, Fam168a, Fam193a,
Fam199x, Fam227b, Fam32a, Fat4, Fbrsl1, Fbxo17, Fbxw2, Fbxw8, Fem1b, Fgf12, Fgf14, Fhl2, Fhod3, Fip1l1, Flrt1, Fmnl2, Fmr1, Fndc9, Foxp4, Frmd6, Fsaf1, Rufy3, G2e3, G3bp2, Gabra1,
Gabra3, Gabrb2, Gabrg2, Gabrg3, Gad1, Garnl3, Gas1, Gdap1l1, Gfpt1, Gfra1, Gkap1, Glra2, Gls, Glul, Gm17750, GM19346, GM19773, Gm20081, GM20120, Gm5148, Gm8615, Gmps, Gnai1, Gnai2, Gnao1,
Gnaq, Gnb1, Gng2, Gpatch8, Gphn, Gpr153, Gprasp1, Gria1, Gria3, Grik3, Grin3a, Grip1, Grk3, Grm1, Grm3, Gsk3b, Gtf2ird2, Gusb, H2ax, H3f3b, Habp4, Hdac1, Hdac11, Hdgfl3, Heca,
Hectd2, Hexb, Hibch, Hip1, Hk1, Hmgb2, Hnrnpa3, Hnrnpul2, Hook1, Hsp90aa1, Hspa1a, Hspa1b, Hsph1, Id4, Ift81, Igfbp4, Igfbp5, Igsf21, Ina, Inpp1, Inpp4b, Insyn2b, Ints6, Irf2bpl, Irs1,
Itga3, Itga6, Itih3, Jph4, Jund, Kcna5, Kcnc4, Kcnd3, Kcnip1, Kcnip3, Kcnq2, Kcnv1, Kdm2b, Khdrbs2, Kif13a, Kif26b, Kif5a, Kif5c, Kit, Kitl, Klf12, Klf6, Klhdc2, L2hgdh, Lamp2,
Lancl3, Larp1, Lasp1, Ldoc1, Lin7c, Lingo1, Lmo1, Lnx1, LOC552874, LOC552911, LOC553096, Lonrf3, Lpgat1, Lpp, Lrrc75b, Lrrfip2, Lrrn3, Lrrtm3, Luc7l2, Ly86, Lypd6, Lypla1, Lyz1, Macroh2a2, Mafb,
Magel2, Map1b, Map2, Map3k3, Map3k5, Map4, Mapk1ip1l, Mapk6, Mapk8ip1, Marchf1, Marchf7, Marcksl1, Mark1, Mast1, Mast2, Matcap2, Mchr1, Mdp1, Mecp2, Meg3, Meis2, Mest, Mfsd6, Mgme1, Mid1ip1,
Minar2, Mir100hg, Mir99ahg, Mlf1, Mgat1, Morf4l1, Morf4l1-ps1, Mpped2, Msi2, Msra, Mtcp1, Mtpn, Mtss1, Mycbp2, Myo1f, Myt1l, Nalcn, Nap1l3, Nap1l5, Nav1, Ncam1, Ndn, Ndrg1, Nefl, Nefm,
Negr1, Neil1, Nek3, Nek7, Nell1, Nfat5, Nfib, Nherf2, Nhsl2, Nkain2, Nkap, Nlgn2, Nnat, Nova2, Nrcam, Nrg3, Nrp1, Nrsn2, Nrxn2, Nrxn3, Nsd2, Nsmce4a, Nt5dc2, Nt5dc3, Ntm,
Ntmt2, Ntrk2, Nts, Ntsr1, Nubp1, Nup155, Nxph1, Olfm1, Olfm3, Oma1, Onecut2, Opa1, Opcml, Ophn1, Ormdl1, Oxnad1, P4htm, Pabpn1, Pacrg, Pak3, Pakap, Pank1, Pank4, Parva, Patj,
Pbx3, Pcdh17, Pcdh8, Pcdh9, Pcgf6, Pclo, Pde4b, Pde4dip, Pde5a, Pdxk, Pdzrn4, Pea15a, Peg3, Pgm2l1, Pgrmc1, Phip, Phlda1, Phyh, Phyhipl, Pik3r1, Pip4k2a, Pknox2, Pla2g6, Plagl1, Plcb4,
Plcxd3, Pld6, Plekha6, Plekhh1, Plin2, Pls3, Plscr1, Plxnc1, Pnisr, Pnma8a, Pnoc, Polr2a, Pou3f4, Ppm1e, Ppm1h, Ppm1l, Ppp1cb, Ppp1r26, Ppp2r2c, Ppp2r5e, Ppp4r1l-ps, Prcp, Prkaa2, Prkar2a, Prkar2b,
Prkg1, Prom1, Prpf4b, Prr13, Cap1, Psd, Psmb10, Pspc1, Ptchd4, Ptdss2, Pten, Ptprg, Ptpro, Ptprs, Purg, Pus1, Qng1, Rab27a, Rab2b, Rab36, Rab4b, Rab6a, Rab6b, Rabgap1l, Rad23a,
Ralb, Ralyl, Rapgef3, Rbm39, Rcn1, Reep3, Reno1, Resp18, Rfk, Rgmb, Rgs10, Rgs12, Rgs3, Rgs8, Rhob, Rhou, Rimbp2, Rimklb, Rims1, Rims4, Rmdn1, Rnf11, Rnf115, Rnf152, Rnf2,
Rnu7, Robo1, Rpp25, Rprm, Rsph9, Rsrp1, Rsu1, Rtl5, Runx1t1, Safb2, Samd12, Samd4, Sanbr, Sar1b, Sat1, Satb1, Scarb2, Scg2, Scgn, Scn1a, Scn3b, Selenbp1, Sema3c, Septin3, Septin9,
Serf1, Serpini1, Sertm1, Sesn3, Setx, Sez6, Sez6l, Sfrp1, Shb, Shisa4, Shisal1, Shroom2, Sinhcaf, Six3, Slbp, Slc12a5, Slc12a7, Slc1a2, Slc25a36, Slc29a3, Slc32a1, Slc36a4, Slc38a1, Slc38a7, Slc5a3,
Slc6a1, Slc8a1, Slitrk4, Smad1, Smap1, Smarca2, Smim30, Smim48, Smug1, Snhg11, Snx8, Sos1, Sox12, Sox2, Sp1, Spata13, Spata24, Spint2, Spire1, Spred1, Spsb4, Srgap1, Srp9, Srrm1, Srrm2,
Srrm3, Srsf3, Ssbp3, Ssh1, St18, Stambpl1, Steep1, Stk3, Stmn3, Stmn4, Stox2, Strbp, Supt16, Syn1, Syn3, Synj1, Syt13, Syt9, Tacr3, Tardbp, Tbccd1, Tcaf1, Me1, Tenm1, Tenm2,
Tet1, Tgfbr1, Tgm2, Thoc7, Thsd7b, Tiparp, Tmeff2, Tmem130, Tmem176b, Tmem179, Tnpo1, Tnpo2, Tnr, Tnrc6b, Tom1, Tox, Tpm4, Trim41, Tsc22d1, Tshz1, Tshz2, Tspan13, Tspan5, Tspyl4, Ttc3,
Tuba1b, Tubb4a, Tulp4, Tut4, Txnl1, Txnrd1, Uba6, Ubc, Ube2b, Ube2v2, Ubqln2, Ugcg, Ulk2, Unc5d, Urod, Usp29, Vcan, Vcf2, Vegfc, Vps13a, Vps13d, Vps29, Vstm2a, Vstm2b, Vxn,
Washc4, Wdfy2, Wdr6, Wls, Xkr4, Xpr1, Ybx3, Ylpm1, Ypel2, Ywhag, Ywhah, Ywhaq, Zbtb20, Zbtb46, Zcchc12, Zdbf2, Zfand5, Zfand6, Zfhx3, Zfhx4, Zfp207, Zfp24, Zfp503, Zfp521, Zfp608,
Zfp704, Zfp768, Zfp783, Zfp799, Zfp804a, Zfp827, Zmat4, Zmiz1, Zmym3, Zup1, Zyx

Down-regulated or lower (729):
BG144063, AK005822, AW123969, Crem, Ctcflos, Phf20l1, Stard10, Emid1, Mrpl23, Lhx9, Slc39a3, Sumf2, Tmem120a, Gm5089, H1f10, LOC100505173, Pym1, BB357628, Sergef, Camkv, Pogk, Rnase2b, Usp31, Kremen1, BM246209,
Actn2, Fadd, BB027505, Sh3bp4, Atrnl1, Vmn2r88, Tle1, Cybb, Tef, Ramp1, Nrros, Rbfa, Pcp4l1, Psmb11, Lamp5, 9630013D21Rik, Ptges3l, Gnb4, Nectin4, BB283544, Ddias, Slc39a1, Ahnak, Slc9a8, Nudt7,
Pcdh18, Sh3rf3, Dnmt3b, Nubp2, Zscan2, Cops9, Gas6, Fuom, Itpka, Fkbp15, Sppl2b, Il20ra, Fcgr2b, Nip7, Zfp975, Ftcd, Lingo2, BG076107, Eef1d, Dag1, Stim1, C80889, Mgat4d, BB228703, BB225818,
Lama3, Scml4, Thbs3, Tmem269, 1700007L15Rik, Amn, Dnph1, Zp2, Slc25a19, Nlrx1, Gamt, Cnn2, Akr1b8, Slc24a1, Reep5, Rplp1, C1qtnf12, Micos10, Bst1, Nectin3, D2Ertd397e, Galnt18, Dab2ip, Col12a1, Trpm1,
Map1s, Igsf9, Tnfrsf9, Lrrtm2, Gna14, Hoxd1, Actr8, Appbp2, Pycr2, Gpx1, Msrb1, Gabrd, Uncx, Leng9, Mrps16, Adcy10, Stpg1, Arhgdib, Rab3c, 4930449I04Rik, Avpi1, S100a13, Mief2, Sgo1, B3galt1,
Hint2, Med25, Abhd5, Tbc1d9b, Nmbr, 4930426D05Rik, Cd302, Fhdc1, Atp5mc3, BG078657, Trim37, Pomgnt1, Sdcbp2, Tunar, Itih4, Selenom, U42405, Zswim7, Fcho1, BB543556, Arhgef3, Gata3os, Cstb, Gm11110, BB536651,
Gas5, Zfyve28, Uros, Cdpf1, BG068923, Zdhhc19, Chchd10, Pcdhb4, B3gnt2, Trim27, Birc6, Col24a1, Gsap, Ccnjl, BE984540, Sema3e, Tifa, Eno3, AA170322, Ston1, AI506321, Clmb, Ppp1r1b, BM201909, BQ175190,
Wfdc18, Zfp592, Ubox5, Ttn, Dach1, Tex19.1, Tmt1a2, Prelid1, Atp7b, 4930438A08Rik, Frmpd3, Cep350, Wfikkn2, Obox5, Ece1, Chrm1, AW125556, BG066503, Fhit, 4930507D05Rik, Srm, AI851453, AK016327, Galt, Tmem268,
Vcpip1, Tlr6, 6330411D24Rik, Reln, Coil, AI464159, Zfp640, Vldlr, Gabra2, Stx2, H2bl1, Tmem231, Gosr1, Card19, Taf5l, Best2, Wrn, Carmil2, Gm5941, Akr1c19, Eya1, Nek6, Mbd4, Ddx54, Plekhg2,
Trip11, Syndig1l, S1pr3, BB308401, C030006K11Rik, Thsd4, Nup188, Gpat3, Lce1c, Hddc2, Arpp21, Ngef, BG068978, Fut8, 4930526H09Rik, Rhox2a, Ppp1r12c, Med8, AI662793, Slc25a29, Slc26a3, Aqp6, C230085N15Rik, Tpm2, Kcng1,
Men1, Bcl11b, Pax9, Cdh13, Tmem174, Atf5, AU022137, Adora1, Cela3b, Adcy9, Lyg2, BI872156, Slc20a2, Myh8, Dnah6, 4933407O12Rik, Adrm1, Tm2d2, Glb1l, Rpgrip1, 4731417B20Rik, Nudt19, Strip2, Scn8a, Ssu72,
Spinkl, Poln, Cdh1, Ntf5, Gne, Fam20a, Ndufb9, Tax1bp1, Tarbp2, Acrbp, BC048403, Entpd3, Asb11, Wdr73, Fgf8, BG066783, Rps16, Nacc1, Casq2, Xrcc2, Areg, GM17238, Clcc1, Trim75, Ido1,
Ptgds, Clcn7, Syt10, Actr3b, AI447945, BG076343, Tecpr1, Kcna4, Pcdhb18, Prkca, Ccdc92b, Ptpn14, Bloc1s2, 2900042E19Rik, Btbd19, AW493610, Fam241a, Mideas, Dmkn, Lsm4, 4930505O19Rik, Slc35e4, Dqx1, BM119368, Hoxa11os,
D13Ertd37e, Itgal, BB425108, D10Ertd533e, Cybrd1, 5830432F11Rik, Cst12, Slc10a1, Tnip1, Nudt8, Npepl1, Egln2, Gadd45gip1, BE994735, Crabp1, Kmt5a, Zfp341, Lox, D630033A02Rik, BG069481, Dmpk, Cdc27, Nenf, Tuft1, BB068784,
BE980368, Slc25a15, Nudt6, Tuba4a, Utp23, Siva1, Gng7, BB462381, P2rx2, Smad3, Lrrc19, Proser2, Pip, 1700021N20Rik, Fzd7, Nat14, AI837181, Trim12a, Krt8, Otulinl, Lrrk2, Serpine2, Nopchap1, Zfp365, Rnf17,
Foxl2, Ccl25, Eif2b2, Tesc, Troap, Ankrd68, Triap1, Neto1, Sil1, Gpat2, Hspe1, Cyp2d12, BB451452, 4930503B20Rik, BB122985, Synm, Pdgfc, Ankrd63, Coq2, Zfp644, Pinx1, BE457649, Yae1d1, Mok, Dtwd2,
Rwdd1, Arhgef33, Abcb9, BB307421, Tomm22, 2410124H12Rik, Tmbim4, Cenpi, Elp3, Cyp4f41-ps, Gpi1, BF466910, 4930556M19Rik, Col9a3, Nhp2, AW547407, 4933411O13Rik, Yju2b, Capn5, Syt8, Cdc40, 1458629_AT, Uspl1, BB377300, Id3,
H2-DMb2, 5730488B01Rik, Tmem202, Diaph2, Akap5, Commd5, Taf1c, 5730458M16Rik, Aurkaip1, Dusp14, Syt2, Lrrk1, Exoc6, Atp13a4, Rpl37a, BC004004, Rasgrp1, Tomm7, 4930455M05Rik, Ephx4, Asrgl1, Thy1, LOC545086, BG071664, 2810428J06Rik,
Zfp462, Zfpm1, Mrtfb, Plcd3, Crlf1, Snai3, Iah1, Cdc25c, Pin1, Gmpr, 5330426L24Rik, Grb7, Cdh23, Rarres1, AV326497, Plxnd1, 4933440N22Rik, AV344371, Pde10a, Rab26, Bub1, Rasgrp2, Rilpl1, Art4, BB767151,
Npff, Eif2ak1, Senp5, Oca2, Zhx3, Ciita, Nfic, Rasal1, Hnf4g, Npdc1, Tcfl5, Rtf2, AI467606, Jchain, Pwwp2b, Malsu1, Zfp3, Ncmap, C76276, GM20023, Lcn8, Polr3d, Rps6kl1, Dedd2, Hrh1,
Gm16409, Clic3, Adora2a, Atox1, Insyn2a, Tmem147, Mxd1, Iqgap2, Lin7b, 1700113P08Rik, Rpap2, Dlgap5, Nt5e, Lgi3, Gtf2f1, 4930533B18Rik, Tsen54, 4933409L14Rik, Traf3ip2os1, AI835735, Adamts7, Aqp9, Lefty2, Hs1bp3, BM940493,
Gpr26, AU018091, Smpdl3b, Grhpr, AI550170, Htr1b, AV277246, Klhdc3, Lst1, Nsmce1, Slc39a14, BG296369, Rpusd2, Mrps7, Ankib1, Coro2a, GM19865, Oosp2, Igkv19-93, Zfp707, Nr1d1, Shmt1, 4932432N04Rik, Chaf1b, Peak1,
Zdhhc12, Pdss1, 1700020A23Rik, Inf2, Dpysl4, Camk1d, Tnfsf11, Exoc3l, Nexn, BB249354, Tgfa, Catsper2, Sae1, Kcna1, Nsun3, BE988862, Mmp17, Mst1, Ccbe1, Oxtr, Eny2, 8030442B05Rik, Cops5, Afg3l1, Sod1,
Grem1, Klhl36, Gak, Ass1, Gas7, Cel, Rhox4d, Foxd2, Sbpl, Dio2, AW125395, 1600029I14Rik, Lemd1, Sult2b1, Mfap2, Tor2a, 8430437B07Rik, Galc, Cnpy3, Atg16l1, Ddx60, Smc6, BE992956, Kcnip2, BF466929,
Cxcl14, Gpr152, D0Kist5, Lyrm9, Entpd7, Ctdsp2, Dbp, Mks1, Rapgef1, Arc, Spsb3, Ugt3a2, Defb6, Ndufb1, Raver1, Prmt8, BE954489, Fstl1, BG070666, Gnal, 2900009J06Rik, Clu, BE691677, Fblim1, Rasl11b,
BC089597, Cox5b, Rapsn, Mgst1, Myo5b, BB315888, Stk38l, Nckap5los, 4930534H18Rik, Pfpl, Mical1, Ero1b, Nans, Osbpl3, Glis3, Rfpl4b, Paxbp1, Lama2, Rgs6, Mfap3l, 4930447I22Rik, Lrp10, GM4250, Tab1, 5830435N06Rik,
Ostc, Prdx4, Col25a1, Rtn4rl1, Ca12, Impa2, Psmc3ip, Xrn2, Lrtm1, Gna11, Mxra8, BG066750, Hs3st5, Mkks, Map4k1, Chil4, Trim6, Hip1r, C030013G03Rik, Sephs2, AW493417, BF661746, Sucnr1, Cyp3a16, Lcn3,
Saal1, Rbm38, Zfp329, Gadd45b, BB263113, Asb2, Tssk3, Rcn3, A930006A01Rik, Hebp1, LOC100040377, Atg9b, Nipsnap3a, Sugp1, 1452755_AT, Krt39, Adat3, Mmp19, Rin1, Top3a, Baiap2, Eftud2, Med9, Enpp3, Foxn2,
Igsf8, AI848615, Ninj1, Brap, Ccdc107, Drc11, AW457185, Tmem158, Rell2, D6Ertd234e, Nkx2-4, Alox12e, Klhdc4, Adig, Bcar3, Cracdl, Dclk3, Bmal1, Immp2l, Gfpt2, Eqtn, Chrm4, Gm3924, Dclre1a, Cars1,
1700097N02Rik, Samm50, Musk, Cdca7

Gene set: bcl11b 18199763 brain lof mouse gpl1261 gds3178
Study: GDS3178
